Organism: Mus musculus (genes given as human orthologs)
Source: Harmonizome dataset GEO Signatures of Differentially Expressed Genes for Transcription Factor Perturbations
Set type: transcription factor perturbation
Association: gene-transcription factor associations by differential expression of gene following perturbation of transcription factor
Measurement: gene expression by microarray

Increased expression (255):
USP6NL, EPC1, MEGF11, CDC42BPA, KIF3B, PTPRG, TMEM134, PIGU, CD83, HAGHL, FBXL20, WDR37, NDFIP2, KCNQ1OT1, CILP2, CDK19, GSE1, TIMM17B, ERBIN, ENY2, TUT4, CTPS2, CCNDBP1, DDX42, EMC2,
SCARNA13, NCALD, SYNE1, CSNK2A2, CD47, IRF2, KAT2B, DPF2, ARHGAP39, UBE2V2, PHOX2B, MED13, ATP11B, BMPR1B, DGAT1, PHF13, DNAJC14, DGUOK, ZNG1A, BIN1, MEDAG, GABARAPL1, DGKA, SFMBT2, PKD1,
POLG, ITGA1, ATP6V1D, RASGRP2, YWHAZ, DPEP3, NIPAL1, CHSY3, HNRNPUL2, UBR7, CDC42SE2, DNAJC10, CARD6, SPO11, PTAFR, SUPT20H, PSMA3, CD4, FHIP1B, MICAL1, BLOC1S6, MINDY2, PHYHD1, MAP3K11, KLHL10,
DGKQ, ACER1, RTP4, DIDO1, CASQ2, MED22, IKBKB, CMKLR1, INPP1, LPAR6, FAAH, WARS1, NPEPPS, DYNLT2B, RALGPS2, TG, DYNC2LI1, GSTM1, RESF1, TAF4, ERC1, LIMK2, SRRM4, RIDA, WRAP73,
VCAN, RPL41, STAT2, ACTN1, SLC26A11, LATS2, DHCR24, CDH17, HSDL1, H2BC9, ADD3, ADH1A, RIPOR2, SEPTIN6, ZNF207, GIMAP8, RASA1, CARD11, ZMYND8, SLC44A2, IFT80, HEATR5B, SLBP, GIMAP6, MYO1F,
POLDIP3, CPM, TGFBR3, RPL22, C12orf57, NUDT7, EXT2, GPX4, SNW1, RNF167, HBP1, CASP2, COL20A1, FRAT1, LY6D, P2RX4, PRRX1, RASA3, LBH, KRTAP4-1, CD96, SDCBP, MDC1, ANTXR2, C19orf12,
ACAD9, TRIP12, HECA, MGST3, MAU2, SLC9A8, LIMA1, PAIP2, ANAPC11, SLC12A4, ATAT1, PHF3, PMPCA, CABP2, LIPA, ARRDC4, RAP2C, S1PR3, HNRNPA1, USP11, PTGES, GMPPA, TBC1D9B, ZMYM5, KDM7A,
ZNF726, KLHL24, RNF141, HSD11B1, RGS3, DTX4, RNPC3, IL16, MAPK14, RPLP0, SCML4, PSME4, STX5, SLA, ZNF740, TRIM33, CPT2, CTSE, RERE, IFNGR1, ITM2B, KDM1A, SELP, ZNRF2, SLC25A1,
NEDD9, UBE2I, ST8SIA6, MPRIP, SEC16B, LIFR, GNAI2, ATP9B, RGS12, TECR, ACD, IFNAR1, ERN1, N4BP2L1, DGKH, IQGAP1, KLF3, SELENOP, ARHGEF18, PSMB8, CES5A, MPHOSPH9, TNRC6A, TBATA, BIRC2,
PPP1R16A, PARP11, CCDC90B, LRP10, MIIP, VWA8, CNP, MZT2A, TRO, CENPC, GCH1, ESYT2, ATP6V1C1, TBL1X, TRAF1, SNCA, SGCE, STK4, CNOT4, CBX2, RB1, NBAS, AFG3L1P, SPIDR, CAPN7,
CARNS1, TRA2A, ARHGAP12, OSTM1, FAM168A

Decreased expression (401):
SNX3, SMOC1, KLK3, SIGLEC1, NUDT5, CD209, PDXP, RRP1B, ITGA9, PHACTR4, SRSF10, BDKRB2, PAPPA, IL6ST, ATP8B4, RNASEH2C, FASTKD2, LUC7L, ARHGEF40, FOXP2, IL17RD, NDUFAB1, TRMT10A, SIKE1, SRP14,
SUZ12, OLFML2B, ERGIC1, ADARB1, ANO4, CASP6, MID1, RAB11FIP2, ADAMTS3, HSPA1B, HSPB1, HSPA12A, METTL3, MED19, BHLHE22, LUZP1, TOP3B, ADAM11, APRT, CAMSAP2, MEMO1, MCM2, RHOF, HNRNPF, LARP4,
TGFBR1, MEIG1, TMEM176B, RGS5, KRR1, HSPA8, SORCS1, TMEM238, RORB, TOPORS, FUT4, PTGES3L, PJA1, MRPL45, DNAJB1, RNF182, COMTD1, VWA5B2, TBP, AFG2A, PSMD12, USP33, CALY, FGF3, TPRKB,
NEUROD4, ZIM2, DNAJA1, VAX1, UGT2B28, H2AJ, TIMM8B, SYNCRIP, NSA2, ADO, PRKCZ, MCM5, TIMM10, ATPSCKMT, NEURL1, ZCRB1, COPS8, TFRC, CHORDC1, HSPA9, IQCF1, PRRT3, GIPC3, GTPBP4, ERMN,
COL24A1, HTRA1, HDGF, WDR36, DYNLL2, SCN8A, FKBP5, MBP, MAT2A, MTDH, AP1G1, OPRK1, PCSK2, RRS1, MON1B, MLC1, TFDP1, OXCT1, HSF1, LY6G6D, UBXN4, NAALADL2, RNF150, COG8, CAVIN2,
KCNE3, NDUFAF6, CEP135, NUP107, TMEM8B, CLNS1A, DDX27, PCDH7, TWF1, TFIP11, NOCT, PAX6, ABI3BP, BOLA2, PPIL1, TMIGD1, LDB3, GPR37L1, IL4, NOC4L, GOLIM4, EZH2, FGF13, NOL8, MRPS7,
ALDH18A1, CD226, CCDC86, NUP58, FOXF2, ABHD17C, SCAF8, PGK1, RNF20, ZFP91, POLR2K, IGHMBP2, GPR68, PHKG1, VKORC1L1, INA, CARS1, DNAJA4, AGBL3, HNRNPAB, SHANK2, SMC1A, KAT2A, SOST, ADGRL3,
ZNF3, HACD1, PCDHB14, RNMT, CCL3, STOM, COMMD5, GTF2H4, SLC4A1, DHPS, CENPV, CDCA7, MMP13, ELP1, RCC2, SAPCD2, SSRP1, COIL, TMEM41A, FUCA1, APMAP, SLC45A2, HOOK3, FTSJ3, AQP6,
TMED5, BAG3, HBEGF, FREM2, AHSA1, NFAT5, HSP90AB1, RNF217, ST7L, NAA16, UBE2D3, ACOT7, GCKR, FNDC1, ROMO1, PRPF38B, CEACAM1, F10, SNRPD2, ENTPD1, KRT5, CCT4, TIMM50, COL3A1, NRXN1,
SNX5, CSN1S2AP, RDH14, DDOST, OLR1, REXO2, RSPH3, NUP133, NOL9, HSPH1, NOP16, DUSP6, MAPK10, SHMT1, CDK13, ARID2, FABP5, IL13, MMP2, SERPINB12, USP24, BRIX1, GXYLT2, PMM2, LDB2,
KLHL21, ERO1A, NRARP, GADD45GIP1, SLC25A37, RGS16, MRC1, PDZRN4, MYO10, PRKCI, RIF1, NPY1R, AUTS2, SDF2L1, SLC25A29, ZNF316, NAA10, KCTD4, ERRFI1, ISY1, HAUS6, ZIC2, ADIPOR1, SERF1A, MOCS3,
HSPA1A, AFAP1, SLC8A1, SBNO1, VPS29, CAMKK2, IL1A, HSD17B14, GPAM, ZNF407, TAF4B, IFRD2, LRWD1, PLEKHF1, MIEF1, PITX1, XPOT, CDH2, NRAS, MBD2, EIF4B, ITGA3, CACNA1B, CLIC4, RBM15B,
SNX13, CLK1, LAGE3, SIDT2, FAM171A2, JAK1, CDK16, MAP4K4, ATP2A3, TRIM6-TRIM34, SLC49A4, UNC13C, HELB, SH3GLB1, KIF1C, RAPGEF6, DOP1B, ITM2C, DARS2, TMCO5B, RFC3, TBC1D1, CREBRF, PRAG1, PIK3IP1,
KIF14, PCMTD2, MIPEP, MAN1A2, PABPN1, ZBTB37, NT5DC1, IGHM, TRIM25, SCAI, ELF2, ENAH, SCD5, SERTAD2, GNG8, MTSS1, GALNT11, ARL16, PPP6R3, SLC5A2, PLGRKT, PBXIP1, SPNS1, TMEM9B, PTTG1,
PRKACB, RFLNB, AKAP13, AQP3, RAB21, PPP1R3E, AMMECR1L, SPTBN2, RETREG3, SCARB2, RBM3, SLC4A11, FUOM, CCNI, RD3, PARP8, CFLAR, CNOT6, BNIP3L, TECPR1, COL2A1, SMCR8, PALM2AKAP2, SPTBN1, CAST,
PNP, RMND5A, CRTC3, MNT, YY1, RET, CMAHP, DCAF8, MTMR3, AHI1, SBNO2, SRGAP1, FOXO1, SASH3, PLEC, FAM8A1, KLC1, BEX3, TBX6, ACTL9, ZBED6, PARP9, LAMB1, MKNK1, ALDH6A1,
TMEM60

Gene list: hsf1_00000000_tcell_lof_mouse_gpl1261_gse41005
Study: GSE41005
Link: http://www.ncbi.nlm.nih.gov/geo/query/acc.cgi?acc=GSE41005
